# CPD002 PC3 24H-podophyllotoxin-10.0

Organism: Homo sapiens
Source: Enrichr library LINCS L1000 Chem Pert
Set type: genes differentially expressed after treatment with a drug or compound
Resource: https://clue.io/

Up-regulated or higher (50):
- ACTL8 (actin like 8)
- AOX1 (aldehyde oxidase 1)
- AP3S2 (adaptor related protein complex 3 subunit sigma 2)
- ATP6V0C (ATPase H+ transporting V0 subunit c)
- BCLAF1 (BCL2 associated transcription factor 1)
- CACNG4 (calcium voltage-gated channel auxiliary subunit gamma 4)
- CACNG5 (calcium voltage-gated channel auxiliary subunit gamma 5)
- CASP1 (caspase 1)
- CEP104 (centrosomal protein 104)
- COPZ2 (coat protein complex I subunit zeta 2)
- CSNK1G1 (casein kinase 1 gamma 1)
- CTBP2 (C-terminal binding protein 2)
- CYP2E1 (cytochrome P450 family 2 subfamily E member 1)
- CYP2R1 (cytochrome P450 family 2 subfamily R member 1)
- DKFZP434A062 (uncharacterized LOC26102)
- DNAJC22 (DnaJ heat shock protein family (Hsp40) member C22)
- EPB41L2 (erythrocyte membrane protein band 4.1 like 2)
- EPS8 (EGFR pathway substrate 8, signaling adaptor)
- EZR (ezrin)
- FAM234B (family with sequence similarity 234 member B)
- FGA (fibrinogen alpha chain)
- HECA (HECA ribonucleoprotein granule regulator)
- HOMER2 (homer scaffold protein 2)
- IL16 (interleukin 16)
- IMPG1 (interphotoreceptor matrix proteoglycan 1)
- INTS9 (integrator complex subunit 9)
- ISYNA1 (inositol-3-phosphate synthase 1)
- ITGB2 (integrin subunit beta 2)
- KAT7 (lysine acetyltransferase 7)
- KHDRBS3 (KH RNA binding domain containing, signal transduction associated 3)
- KLF3-AS1 (KLF3 antisense RNA 1)
- LIMCH1 (LIM and calponin homology domains 1)
- MAU2 (MAU2 sister chromatid cohesion factor)
- MBNL1 (muscleblind like splicing regulator 1)
- MYLK (myosin light chain kinase)
- NPBWR2 (neuropeptides B and W receptor 2)
- NR3C1 (nuclear receptor subfamily 3 group C member 1)
- NR3C2 (nuclear receptor subfamily 3 group C member 2)
- PGM1 (phosphoglucomutase 1)
- PHKB (phosphorylase kinase regulatory subunit beta)
- PMP22 (peripheral myelin protein 22)
- PRC1 (protein regulator of cytokinesis 1)
- PRY (PTPN13 like Y-linked)
- STAT1 (signal transducer and activator of transcription 1)
- TCF20 (transcription factor 20)
- TGFB2 (transforming growth factor beta 2)
- WASHC3 (WASH complex subunit 3)
- ZNF10 (zinc finger protein 10)
- ZNF512B (zinc finger protein 512B)
- ZNF629 (zinc finger protein 629)

Down-regulated or lower (44):
ABCC6, ACSBG1, AKR1C1, ANK2, ANKRD12, ANXA2P1, ANXA2P2, ARID1A, ARPP19, ATXN7L1, AURKA, B3GALT1, BBS10, BCAT1, BFAR, BNC2, BTF3, CASP10, CCDC33, CD81, CENPM, CEP97, CHEK1, CLN3, CTSD,
CYLC1, DAPK3, DCP1A, DLEC1, DPYD, DRD1, EP300, GPR161, HOXD10, IKBKE, LSR, MFSD1, MTCL1, NPRL2, PIN1, PRKCI, RAB11B, RUVBL1, SYPL1
